Bestatin_KATO III
Homo sapiens, Harmonizome dataset Tahoe Therapeutics Tahoe 100M Perturbation Atlas

Bestatin perturbation in KATO III cell line (Tahoe Therapeutics)

Set type: drug perturbation
Association: gene-drug perturbation associations by differential expression of gene following drug perturbation
Measurement: gene expression by RNA-seq

Increased expression (100):
- CTNNB1 (catenin beta 1)
- KRT18 (keratin 18)
- EIF1 (eukaryotic translation initiation factor 1)
- PTMA (prothymosin alpha)
- ARL6IP1 (ARL6 interacting reticulophagy regulator 1)
- MORF4L2 (mortality factor 4 like 2)
- FTL (ferritin light chain)
- RPS3 (ribosomal protein S3)
- EMP1 (epithelial membrane protein 1)
- RPL23 (ribosomal protein L23)
- HSP90AB1 (heat shock protein 90 alpha family class B member 1)
- ERRFI1 (ERBB receptor feedback inhibitor 1)
- HSP90B1 (heat shock protein 90 beta family member 1)
- SET (SET nuclear proto-oncogene)
- RPS8 (ribosomal protein S8)
- PABPC1 (poly(A) binding protein cytoplasmic 1)
- ANXA1 (annexin A1)
- RPL37A (ribosomal protein L37a)
- B2M (beta-2-microglobulin)
- CALR (calreticulin)
- RPS4X (ribosomal protein S4 X-linked)
- TPT1 (tumor protein, translationally-controlled 1)
- AREG (amphiregulin)
- ANLN (anillin, actin binding protein)
- MKI67 (marker of proliferation Ki-67)
- PRRC2C (proline rich coiled-coil 2C)
- KDM3A (lysine demethylase 3A)
- RPL26 (ribosomal protein L26)
- RPL36A (ribosomal protein L36a)
- HSPA8 (heat shock protein family A (Hsp70) member 8)
- RPL12 (ribosomal protein L12)
- ESRP1 (epithelial splicing regulatory protein 1)
- YWHAG (tyrosine 3-monooxygenase/tryptophan 5-monooxygenase activation protein gamma)
- YWHAE (tyrosine 3-monooxygenase/tryptophan 5-monooxygenase activation protein epsilon)
- GARS1 (glycyl-tRNA synthetase 1)
- RPS12 (ribosomal protein S12)
- RPS16 (ribosomal protein S16)
- SPAG9 (sperm associated antigen 9)
- HSP90AA1 (heat shock protein 90 alpha family class A member 1)
- NDRG1 (N-myc downstream regulated 1)
- ENO1 (enolase 1)
- SERF2 (small EDRK-rich factor 2)
- NACA (nascent polypeptide associated complex subunit alpha)
- RPL18 (ribosomal protein L18)
- RACK1 (receptor for activated C kinase 1)
- RPS2 (ribosomal protein S2)
- RPS19 (ribosomal protein S19)
- S100P (S100 calcium binding protein P)
- SLFN5 (schlafen family member 5)
- TMSB4X (thymosin beta 4 X-linked)
- TOP2A (DNA topoisomerase II alpha)
- NPM1 (nucleophosmin 1)
- RPS6 (ribosomal protein S6)
- WDR45B (WD repeat domain 45B)
- P4HA1 (prolyl 4-hydroxylase subunit alpha 1)
- TMF1 (TATA element modulatory factor 1)
- SRP14 (signal recognition particle 14)
- RPL19 (ribosomal protein L19)
- S100A10 (S100 calcium binding protein A10)
- TMSB10 (thymosin beta 10)
- RPL8 (ribosomal protein L8)
- RPS25 (ribosomal protein S25)
- PAPOLA (poly(A) polymerase alpha)
- SEC31A (SEC31 homolog A, COPII component)
- PSMA7 (proteasome 20S subunit alpha 7)
- HSPA9 (heat shock protein family A (Hsp70) member 9)
- ANKHD1 (ankyrin repeat and KH domain containing 1)
- RPS17 (ribosomal protein S17)
- HSPD1 (heat shock protein family D (Hsp60) member 1)
- TMED2 (transmembrane p24 trafficking protein 2)
- SFTPA2 (surfactant protein A2)
- RPS29 (ribosomal protein S29)
- EZR (ezrin)
- RPL9 (ribosomal protein L9)
- TPX2 (TPX2 microtubule nucleation factor)
- UBQLN1 (ubiquilin 1)
- GRB2 (growth factor receptor bound protein 2)
- DCAF7 (DDB1 and CUL4 associated factor 7)
- THOC2 (THO complex subunit 2)
- CHCHD2 (coiled-coil-helix-coiled-coil-helix domain containing 2)
- LCN2 (lipocalin 2)
- EIF4H (eukaryotic translation initiation factor 4H)
- HLA-A (major histocompatibility complex, class I, A)
- ZNF106 (zinc finger protein 106)
- NARS1 (asparaginyl-tRNA synthetase 1)
- SERINC1 (serine incorporator 1)
- RPLP1 (ribosomal protein lateral stalk subunit P1)
- GUK1 (guanylate kinase 1)
- MTDH (metadherin)
- CALM2 (calmodulin 2)
- DDIT4 (DNA damage inducible transcript 4)
- SURF4 (surfeit 4)
- KLF5 (KLF transcription factor 5)
- CALU (calumenin)
- LDHA (lactate dehydrogenase A)
- WSB1 (WD repeat and SOCS box containing 1)
- CALCOCO2 (calcium binding and coiled-coil domain 2)
- MXI1 (MAX interactor 1, dimerization protein)
- SERINC3 (serine incorporator 3)
- HERPUD1 (homocysteine inducible ER protein with ubiquitin like domain 1)

Decreased expression (100):
GMDS, NPSR1, CEACAM5, LMO7, PDIA3, TBL1XR1, CEMIP, GPRC5A, MAML2, SH3RF1, POTEF, PRSS3, CD55, TNIK, FNDC3B, MCU, ST14, ACTN4, LOC112694756, CEACAM6, TNRC18, WWC1, SAMD12, PLSCR1, H1-0,
LPP, ITGA2, PRKCA, ETNK1, ASPH, YAP1, RAB7A, PTPRK, JUP, FAT1, P4HB, CMIP, CAPN8, C6orf132, ATP11A, HSD17B12, IMMP2L, RNF213, ADAM9, CYP3A5, COBL, ABHD2, HMGCS1, ARHGEF12, SHROOM3,
ANXA2, ATXN1, FLNB, ARHGAP32, SHB, ARHGAP26, MPRIP, XKR6, RALGAPA2, AOPEP, EXOC4, AHNAK, SLC2A1, KRT8, EHBP1, BTBD9, RUNX1, LRBA, MUC1, ETV6, RBM47, PDLIM5, INSIG1, MYOF, TMEM45B,
CLDN4, NCEH1, MYO1D, AGAP1, CCNL1, CASK, TMTC2, ANXA11, CUX1, CTBP2, GSK3B, PHLDA1, STK24, DENND1A, HSPA5, LGALS3BP, OSBPL10, MACC1, NFIB, SLC20A2, UBASH3B, NCOR2, STAT1, TMC5, BAIAP2L1
